# ramifenazone

Organism: Homo sapiens
Source: DSigDB
Evidence: expression signature from Connectivity Map microarrays

Down in HL60 cells (1):
- SLC16A3 (solute carrier family 16 member 3)

Up in HL60 cells (2):
FYN, RCBTB1

Down in PC3 cells (9):
ABO BRAP BUB1 DMP1 PHF3 POLH SIX3 SSX1 TFAP2A
